pridinol-5860
Homo sapiens, Harmonizome dataset CMAP Signatures of Differentially Expressed Genes for Small Molecules

Set type: small molecule perturbation
Association: gene-small molecule associations by differential expression of gene following small molecule perturbation
Measurement: gene expression by microarray

Increased expression (99):
ABCB6, ABCB9, ACACA, ACTN2, ADAMTS13, AGPAT4, ANGPT4, ANGPTL2, ARMC9, ARNT, ARVCF, ASAP3, ATOSB, ATP10B, C1orf54, C22orf46P, CCDC186, CCDC85B, CCKAR, CD86, CDC25A, CDHR2, CHAT, CLCN4, CRYBG2,
CST4, CTAGE1, CTNS, CYP4A11, DMBT1, DNAAF1, DNAJB5, DOK5, E2F4, ELP1, FGF18, FN1, GEMIN8, GOLGA8A, GTF2A1, HYAL3, ICAM4, IGFBP5, IGHA1, IGHG1, ISYNA1, ITGB3, JRK, KCNJ4, KCNK12,
KCNMA1, KIAA0319L, KMO, KPNA5, MADCAM1, MEFV, MLLT10, MPO, MRM1, MSTN, MTCP1, MTHFR, MTMR1, NF1, NFX1, NOVA2, NOX1, ONECUT2, P2RY6, PNMA8A, PPP2R2B, PTGDS, PTPN21, RAB31, RAD50,
RANGAP1, RBM12B, SC5D, SIRT5, SIX2, SLC16A5, SORBS1, SOSTDC1, SOX2, SPATA6, SPTB, ST3GAL5, STAC, TBL2, TCIM, TDO2, TLE4, TP53I11, TRPC1, TRPC3, UBOX5, UBXN1, UPF3A, USP5

Decreased expression (97):
ACAD8, ALS2CL, ANAPC2, ANKRD13C-DT, ARHGAP45, ATP7B, CAMTA2, CCDC106, CDKN2D, CENPQ, CGREF1, CHMP1A, CNKSR1, DCAF17, DCLRE1A, DGCR11, DYRK3, EFNA3, EPPK1, ERN2, EVPL, FAAP100, FADS2, FAF1, FAM53B,
GLT8D2, GSTT1, H3C8, HAMP, IFT46, IMPACT, INCENP, INF2, IRF9, KCTD7, KLHL12, KLK6, KRT15, KRT75, LMBR1L, LYPD3, MACO1, MAST3, MCRS1, MINDY3, MOGS, MOXD1, MPP1, MTG1, NAG18,
NPM3, NRSN2, NUPR1, PGAP6, PGM3, POLA1, POLA2, POLM, PPAN, PRR14L, RAB3IL1, RAD54L2, RGCC, RNF122, RPGR, RPH3AL, SCD5, SCN1B, SERPINH1, SLC16A10, SLC25A10, SPSB1, SREBF1, STAG3L4, STX5,
TAF12, TBL1XR1, TESK2, TGS1, TLN1, TMEM132A, TMEM62, TRAPPC6A, TRIM21, TSKU, TUBA3C, USB1, USP27X, ZBED1, ZBTB39, ZBTB48, ZMYM1, ZNF16, ZNF34, ZNF552, ZNF770, ZNF839
